Organism: Homo sapiens
Source: Enrichr library L1000 Kinase and GPCR Perturbations
Set type: genes differentially expressed after knockdown, knockout, mutation or overexpression of the named gene
Resource: https://clue.io/

Up-regulated or higher (300):
IRGC, CCDC144A, HSD17B7, ORC5, RGS12, ST8SIA1, TMEM212, RRP12, TUT7, PSORS1C1, SYDE1, CD22, TEX11, CFAP43, MTUS2, ADCYAP1R1, RRS1, NPY2R, SLC25A20, HLA-F-AS1, DUX4L8, CRYBG2, CNTN5, SAFB, SMG7-AS1,
GBE1, ALG12, ZNF160, CCDC33, LRRC8D, LSM4, FBXO22, MED4, PLD3, RINT1, CCDC40, HCRTR1, INPP4B, UBIAD1, RNPS1, ATP5F1D, SPG21, CCDC82, PIK3C3, OR2B6, CDH7, GJB3, FAM182B, MAGEA8, LOC100287483,
TWNK, DHDDS, SMG8, PCYT1B, POM121L2, ITGB8, DIAPH2-AS1, SPATA6L, NOL8, TRIM46, TRIM15, IFNB1, C22orf31, RPL23A, RBMX2, ZNF638, TCL6, GP2, IL3, ADH1A, SCLY, SPTLC3, BAP1, TAPT1, ADAM20,
ZBBX, PRKD1, POLR2I, TERF1, ONECUT2, OR7E19P, CLEC3B, LINC00328, RSRC2, PCID2, SCUBE3, KLKB1, HUNK, KCNJ4, LPAL2, MTMR7, FUT7, RPL27, CPVL, LUZP1, VPS72, SEMA3D, DNASE1L2, PTPN9, MAGEC2,
EEF1A1, SMIM14, FSHB, HOOK1, GART, RRP8, PRDX2, TTC4, TM9SF2, TREX2, MAPKAPK5-AS1, KCNJ9, LIAS, GCC1, WARS2, ESR2, RUNX3, SNAPC3, PKIG, GOLGA6A, PNP, CD5, NRDC, BTN3A1, MEFV,
RBFA, PROP1, ENY2, RBM17, ZNF835, EGR2, CYP1A1, SF3A1, FGF16, PPP1R9A, TRGV5, RDH8, VGLL4, RPS18, GRIA3, TMEM238L, PTCD2, KDM6B, KLK2, ANKZF1, COL19A1, SBNO1, METTL25B, KCNH4, RAB28,
MRPS7, POLR1B, SQOR, GNPDA1, BTN1A1, DCAKD, IFT56, FOXI1, TRPC3, DCAF13, RPS23, ZNF749, CNTLN, NPC1, RPP25, CDK12, PAPOLA, MAMLD1, PPP2R1A, TMOD2, MAP3K13, PDHX, PKNOX1, ASCL3, HPR,
DHCR7, MAP2K3, UTP25, LINC02249, CUL4A, BOP1, CPT2, INTS3, SPACA1, POF1B, KCNMA1, KLHL26, FLJ11710, ENTPD6, CARS2, RPL7, PTK6, SCAND2P, MKLN1, ZC3H7B, ZMYM4, PCBD1, MAGOH2P, KDM4D, FRK,
MMP16, GPR85, POLD2, GRB10, TF, SIRT7, MYO3A, TPD52L2, ERICH1, WDR73, CNOT9, UBC, SLC25A4, RNLS, VAV3, DGKI, NUDT7, FLJ20712, TMEM94, RPS3A, KIR2DS5, SEMA7A, RPS10, TTTY2, OCLM,
GAS8-AS1, AQR, SOX11, RPL41, CBL, LOC145678, LOC730227, USP2, GPR15, KCNK15, ANKRD10, SCAI, RPL28, ATP4B, CDKN1B, FOXD2, DCTPP1, PDCD5, FTSJ3, SUZ12P1, MAP9, GP5, SLC25A37, MTERF1, LOC647070,
DKFZP547G183, NAT8B, ADRA1A, GABRR1, MROH9, PVT1, HMGN2, NGLY1, GPATCH8, ADAMTS20, RPS6KA6, KRT84, RBM26, CAMK4, PPIA, TIGD6, EFHC2, ABCB4, GALR1, SLC66A2, MCTP2, ZKSCAN5, ZNRF4, OTUD4, PSG11,
TTTY15, USP9Y, GPR25, RPGR, TTC38, ZNF460, DPH5, UBR7, STK24, LSAMP, LMO7, PMFBP1, PIWIL1, HLCS, GAN, HSPA6, MSL3, NCOA2, SPP1, KRT38, C2CD3, CDON, TRMU, SND1, RPS13

Down-regulated or lower (300):
ATXN7L1, HIF1A, BCAP29, HLA-DRB4, S100A6, COL13A1, KRT76, NMUR1, H1-1, FPGS, PDCD1LG2, SLC22A2, KLHDC10, B4GALT7, ARHGAP1, N4BP2L1, TP63, HOXB6, GRIN1, PPIP5K1, SLC34A1, PECAM1, MATN3, SNAPC4, SYN2,
CRK, CD93, LOC400084, DICER1, EDEM1, OTOF, PCDHB3, EXOC7, NSDHL, PLXNA1, RPL35, HECTD4, MAGI1, ILRUN, QTGAL, WNT6, RXFP3, EMX1, GNAS, RFNG, PCDHGA1, ZFYVE9, BSCL2, DKFZP586I1420, IDS,
BCL2L1, SLC6A5, IFNA6, ADAMTSL3, GABBR2, INO80B, ERN1, RPA1, ACTL7A, ROS1, PCDHB8, MICB, INPP5K, PAFAH1B1, NUP160, LENEP, KIR3DX1, RPP30, SHARPIN, CLOCK, LMO4, SPHK1, CEP41, SSTR1, KCNN4,
MTNR1B, MAPK9, SGSM2, CYP2E1, HACD3, TAOK2, TTC21B, MAPK4, CCT6B, SNAP91, BMP4, DOCK10, MYG1, TMEM115, TAF5, PHKG1, UBE2D2, GPR161, ZNF669, ATF5, RNF146, TPO, SLC26A6, API5, BHMT,
RUNX1, NOP56, XPO6, CPQ, MBL1P, PTH1R, DRICH1, RBPJL, SLC26A10P, SRP72, TKTL1, VPS28, HDAC2, H2BC13, CXCR5, TREH, DNAJC13, H3C3, SS18L1, LBR, TNK2, PCNX1, TNIP1, KHDRBS1, PTPRB,
LOC79015, SMARCD1, KCNMB4, PCDHA5, BTN2A3P, MTMR1, P4HB, LIMK2, CTSE, BEST2, NEUROG1, TRHDE, PRKACA, TPGS2, RASGRF1, RBBP9, ELAC1, AP5S1, GRM8, EPB41L4A-DT, PCBP3, CLIC4, TMEM259, SHBG, EEIG1,
SBF1, PFDN1, ABO, NAALAD2, DMTF1, COMMD9, GRM1, ZNF267, KRT83, KCNAB3, CASR, SLC2A4, ADAM11, CD36, CD44, HMGXB4, PRDM11, CBARP, ZKSCAN8, PLEKHG3, STRAP, DIRAS2, CYP2A7P1, SHANK1, SFRP4,
TTC1, PAX5, BRIP1, BMP8A, SYN1, RAB1B, CCDC25, SEC63, INCENP, GNA11, GNS, TOX, DSTYK, PSTPIP2, KDM1A, SLC29A1, SLC12A4, ASXL1, PAX1, ESRRG, DTNB, SPTBN2, MINAR1, ZNF771, CDK13,
GRN, ZNF79, EPN1, SP1, PRDM16, FXR2, BUB1, PPT2, GPR27, TSN, PDE6A, FZD8, KAT7, TUBA3C, CNGB1, PLEKHH3, CAMK2G, ARID1A, ALDOA, GSN-AS1, AIPL1, OVGP1, OR10C1, AP1S2, PPP1R2,
DIP2C, SAXO6, ADRB3, SPAG7, COBLL1, APBB1, ZNF821, PCDHGA3, PCDHB1, CCDC86, RUNX2, EMC6, CNTFR, MUC1, HSPA12A, STRN, CRHR1, PDE6G, CRYBA4, CYP2U1, APBB3, H3C6, HCG9, ZC2HC1A, MTMR12,
LINC01963, BIRC5, CLCNKB, NEU3, CDC45, GTF2IRD1, CABP2, PPIEL, CGGBP1, SH3GLB1, CPSF1, HARS1, PICALM, MICU1, FXYD7, FILIP1L, TROAP, SCN3A, DCTN3, DCTN1, H3-4, SULT4A1, IKZF4, ZP2, AGBL5,
CDX4, MIP, FZR1, MLX, MELTF, TIMCC, AMELY, ADRA1D, KCNN1, POU3F4, INSRR, CEACAM21, SOX14, KANK3, SDK2, WIPF2, AGTR2, PPEF1, FOLH1, PKD1, KLK15, KCNC4, CLPTM1, CLDN5, ZNF839

Set: MAPK9 knockdown 96h HT29
